# CB-88-OC19_1uM

Organism: Homo sapiens
Source: Harmonizome dataset NIBR DRUG-seq U2OS MoA Box Gene Expression Profiles
Set type: drug perturbation
Association: gene-drug perturbation associations by differential expression of gene following drug perturbation
Measurement: gene expression by RNA-seq

Dose=1uM, Prenalterol, beta-Adrenoceptor Agonists targeting ADRB1 (Novartis, 42396)

Increased expression (8):
- NT5DC2 (5'-nucleotidase domain containing 2)
- RPL32 (ribosomal protein L32)
- CDC20 (cell division cycle 20)
- CCT7 (chaperonin containing TCP1 subunit 7)
- NONO (non-POU domain containing octamer binding)
- SNRPC (small nuclear ribonucleoprotein polypeptide C)
- RPL19 (ribosomal protein L19)
- NME1 (NME/NM23 nucleoside diphosphate kinase 1)

Decreased expression (2):
ATP6V0C, RAC2

Link: https://pubchem.ncbi.nlm.nih.gov/compound/42396
